Organism: Homo sapiens
Source: Harmonizome dataset Carcinogenome Chemical Perturbation Carcinogenicity Signatures
Set type: small molecule perturbation
Association: gene-small molecule perturbation associations by differential expression of gene following small molecule perturbation
Measurement: gene expression by L1000 assay

Increased expression (1000):
CTSL, RAP1GAP, HMOX1, DDX10, PTGS2, CXCL2, LRP10, NUCB2, GFPT1, GLRX, TXNRD1, MTHFD2, AGR2, P4HA2, POLD4, SQSTM1, GRB10, PRSS23, ARHGEF2, CARS1, SLC7A11, CDPF1, SLC1A4, WIF1, ABHD4,
TRIB1, CHAC1, SARS1, WFS1, HYOU1, IGFBP3, FYN, CCNA1, LARP6, ALAS1, TES, UBQLN2, RELB, SLC35B1, PCK2, FICD, DNAJB2, AVEN, CXCL3, HERPUD1, COMP, MMP1, KIF3B, CCPG1, MAP4K4,
CCDC92, WIPI1, LOC128125814, DYRK3, ARMCX3, CANT1, FAM114A1, AARS1, DNAJB9, NFE2L1, STX4, LOC114841035, CEBPG, ISG20, TNIP1, KLHL21, GARS1, PMAIP1, MAP1LC3B, HBEGF, OPTN, KCTD5, STX5, MAP1B, DRAP1,
GPX2, GTPBP2, OXSR1, NIT1, CYP4F11, CYB5R2, CEMIP2, ZC3H12A, BAMBI, MACO1, B3GNT3, IGF2R, TXNDC15, PECR, CSGALNACT2, STXBP2, ABCG1, FUT1, RPN1, SLC3A2, ATF6, HBA1, RALA, PHGDH, ATF3,
MAFG, SLC1A5, CRELD2, CADM1, DLGAP4, IFRD1, PPP2R5B, SLC6A9, NDEL1, IGF2BP2, LYPLA1-TCEA1, FOXO4, VSIG2, CD55, TMEM59, RUSC2, TRIM8, STC2, TMEM127, DYNLT3, PGPEP1, SIL1, NMRK1, UFM1, TUFT1,
LAMB3, HDLBP, CALCOCO1, H2AC6, SLC2A10, CSF2, NUPR1, FHL2, STXBP1, RBP4, VPS11, IFI27, MANF, WARS1, TRIB3, CST4, DNAJC3, TERF2IP, ATF4, SYNE3, STT3A, INHBE, SERINC3, VEGFC, NMNAT2,
TTC17, CYTH2, RABAC1, ARCN1, EDEM1, COPZ2, OSBP, ST3GAL1, P3H1, COLGALT2, GCC1, IER3, RTCA, BSDC1, EIF4EBP1, EHD1, RNF39, STIMATE, DNAJC1, CHMP4B, SLC33A1, OPLAH, G0S2, ACVR1, ITCH,
SEL1L, GABARAPL1, NT5E, YIPF3, HSPA13, ATOSB, ADAMTS5, MUC13, SLC39A14, ULBP2, TRIM16, BRAF, OSBPL2, RPS6KA2, GPC1, CST1, CSRNP2, PLAUR, NCK2, ANXA10, AMIGO2, TMEM39A, TIMP2, APOL1, PYCR1,
OSGIN1, BCL2L2, EIF2B4, WBP1L, ARHGEF40, ANKRD11, MYO5A, ASNS, HSPA5, MMAB, TMEM184B, IL11, UNC5B, CA6, MBD1, MYO9A, RIOK3, CNTN2, SPSB1, VAT1, CMKLR2, ADAP1, LMTK1, VGLL4, KLC3,
RTN3, ITGA2, SERPINB8, TRIP4, MYH9, SH3GLB1, IL1RAPL1, EPHX1, SEMA5A, ZPR1, AP1G1, PYGB, NCF2, CAPN1, EPAS1, ANKRD44, NDST2, PSAT1, DYNC1LI2, CYP26A1, TMEM40, ZFAND3, MTCH1, H2BC21, CAMTA2,
TTLL7, RAP1B, TM9SF3, CRELD1, AKR1C1, IL23A, GMPPA, P4HB, LAMC2, AMN, UBE2L6, TNFSF15, IRS1, PPIB, LOC127933115, TCIRG1, IRF7, FNDC3B, RRAGC, PDXDC1, GREM1, KDM6B, XPOT, DKKL1, LIF,
UGDH, TWF2, CAB39L, RAB21, RAB3GAP1, FST, CLDN14, CST2, IQSEC2, ARSA, ALOXE3, SCFD1, ITGAV, SDC4, PLPP3, FGF20, SEMA3G, HMGCL, CREB3L1, ELMO2, ADAMTS2, MSX2, SAGE1, IL1A, NRBF2,
FNDC4, GHR, KIF13B, DYNC1I2, HGD, IRF9, INHBA, MAN2A1, JAG1, PLAAT3, OPRK1, LONRF3, STAU1, TPBG, SEPHS2, SEC61A1, EMC3, EIF2AK3, CALU, ADGRG1, ADAMTS8, SPANXB1, SLCO3A1, TMBIM1, WASHC5,
C6orf89, DERL2, WNT11, THY1, IFT20, YTHDF1, THBS3, FDX1, EFCAB6, SEC63, CDCP1, NGF, GSTZ1, ANO1, KATNIP, GORASP2, GDI1, COPG1, ERO1A, SSR3, ZC2HC1C, STARD3, BET1L, CTIF, SUPT3H,
CREB3L2, TCP11L1, TMEM156, STAG3, SMIM40, IL6, UNC13A, ASAP2, CLDND1, IL15RA, MAFF, GBA1, PTPN1, COL6A3, SMR3A, TEK, UBQLN3, SH2D2A, MILR1, MLPH, PPP1R15A, SPCS2, GSDMB, MLLT11, LUZP1,
GOLGB1, COPB1, SHC1, RFX3, ZNRF4, BICDL1, NIBAN1, IQSEC3, SLC9A1, B4GALT4, TNN, PAPPA2, ABCC1, DUSP8, FOS, TAC3, HAO2, NPDC1, PLCB1, RUNX1, TNS4, EMILIN2, ULBP1, TOX3, RCBTB2,
SULF1, PDCD1LG2, BTG1, TRAK2, PAOX, CRISP2, FAM50A, PLPP2, JHY, ABHD8, SCPEP1, RAB8B, ETFDH, DDRGK1, YARS1, KLK1, BPGM, WWC2, LHFPL2, OS9, KRTAP1-1, P2RX4, ICAM4, PPP1R16B, KRT8,
AICDA, SH2D4A, GRIN2C, CCDC90B, EIF5A2, MED8, SYNGAP1, GARRE1, CASK, BCAS4, TBC1D8B, GID4, COL17A1, DDX27, UBR4, PLA2G2F, OSTF1, PLAU, SLC38A1, KLF4, PLCH2, DNASE2, FUT6, ITFG1, IFI6,
QSOX1, BLVRB, TRAM2, AVPI1, ATG13, CEMIP, POC1B-GALNT4, CRLF2, NABP1, FBLN2, ANXA8L1, WBP4, HGSNAT, DNAH3, NPC1, INSR, CES1, MEF2A, CD248, ITGB4, KCNK1, APH1B, HSF4, SEMA3E, EPHA2,
ARL4D, B3GALT4, CAVIN3, NQO1, MYF5, RASL10A, CORT, RASAL1, GAREM1, ARHGEF15, EP300, GJB4, RRAS, ISG15, ADAM2, OLAH, ATM, NHERF2, UPK2, IRGQ, RNF103, UPK3A, UBE2Q1, CREB5, GFOD1,
PRSS16, SLC28A3, CPQ, NOMO3, TESK1, BMP4, GLT8D2, OR10H3, RELA, IDUA, PIEZO2, RNF19B, CCDC68, PIK3CA, AGPAT4, COL5A1, ATP6V0A4, TEX28, LSR, CYP24A1, EDN1, SYT1, LPXN, PLEKHF1, TEX14,
MKNK1, CPLX3, SHMT2, SNX19, PARP6, SMURF1, ARID3A, GNLY, LIN7A, SMR3B, ADAM9, GJA1, DIAPH2, JCAD, OXT, TSC1, JOSD1, STBD1, MX1, TSG101, ITSN2, CXCL5, HHIPL2, PHF20L1, SOWAHC,
CNRIP1, YIPF1, CSNK1E, ZFP69B, VCY1B, WNT5B, SEC62, P2RX3, EFL1, ZRSR2, MTUS2, PODNL1, NEBL, VEGFA, UPP1, SIX2, SCGB1D2, ARFGEF2, FBXO2, SLC30A1, SPTAN1, HIVEP1, BCAS1, AKR1C4, SHISAL1,
TFG, PACS1, TMC7, NFKB2, INPPL1, ARMCX6, WDR44, AIFM2, EMC7, HYI, ELL2, DAD1, CABYR, TP53I3, ARFGAP3, TALDO1, ST6GALNAC2, SRP14, PAMR1, LEFTY1, TPD52L2, SEC24D, KEAP1, EGF, ABLIM3,
KLK14, TNFRSF10D, PSG5, EDNRA, FSTL1, DOK7, ANGPTL3, ZNF212, BAD, MYBPC3, NFKBIA, ARHGEF28, KIAA0319, IFT88, DDAH2, RASGRP3, TM4SF20, SEC24A, HAO1, CHST4, ZCWPW1, DAPP1, ADARB2, NLRP2, SLC12A4,
INHBB, BDNF, REXO2, MMP24-AS1-EDEM2, SLC31A2, SLC38A2, AKAP4, S100P, IL1RAPL2, NXF3, IGFBP1, STX1A, SLC35A3, CUEDC1, C8B, TTC21B, MSRA, RND1, PRND, AKR1C3, CYP11B2, CYSLTR2, CCDC30, PCDHA10, DMTF1,
BCL2L1, PLEKHO2, DRP2, GDPD5, TBX4, MEF2B, FUT4, SRD5A2, NXPE4, ERAP1, PLEC, EIF4A2, LMX1B, RIPPLY3, SLC34A1, NADSYN1, ECE1, IL1B, TMEM212, PRDM14, PSEN1, DST, CRAT, NRG1, LOC107985101,
CABP5, MAN2C1, MXRA5, HECTD4, GPR137B, CSF3, USP36, DAB2, CATSPERB, PDE1C, LPAR1, RMC1, ATG4A, TFF2, MYH14, PGAP3, TAGLN, SLC17A5, ACAN, DLX5, GOLT1B, ACTL7B, SCN10A, LPO, CACFD1,
KCNK10, TCP11, HECTD3, PIGV, DNAJC6, ZFHX3, TARS1, CCN2, STAMBP, CELA2B, NR5A1, ELF4, KLF13, WNT2, HEG1, YPEL5, PTPN21, ELF5, GPRC5D, TERT, PTK2B, TNFRSF12A, ERCC1, RNF170, TICAM1,
METTL22, MICAL2, RCAN1, HSP90B1, MMP13, LPAR2, PPP2R5A, ZFPL1, SLC12A2, TNFRSF11A, CDC42EP2, NHLH1, HMBOX1, DOC2B, MMP24OS, PDGFA, SLC50A1, SARAF, ERBB4, SCGB2A2, FBN2, CETN1, RNF122, SNAI2, RND3,
MAGED2, ELAVL3, CHRFAM7A, SOS1, PLEKHM2, RHOF, XIAP, GNL2, MAP3K20, CNTNAP1, KCTD14, FZD10, SHC2, GRIK4, SEPTIN5, KIAA0040, SERTAD3, GADD45A, OTC, GOLT1A, PJA1, MYL9, CCL3L3, COL5A2, MMP9,
SEC14L5, DOCK5, INPP1, ENPP1, AGER, CSRP1, KLC1, UBTD1, SEMA3B, NPPA, PHF21A, FGF6, TMEM140, BCORL1, VPS37C, WDTC1, ZBTB43, MOGAT3, FSTL4, SLC22A2, DDA1, CHPF, CEP104, CYP2C8, BIRC3,
PINK1, MFGE8, PCYT1B, STX12, TPST2, PTPRG, IFNAR1, PENK, THBD, CCT6B, MARK2, ALAS2, PTK6, ACTR3, PODXL, KIF1A, PRX, MOG, IFI35, ICAM5, GCLM, MYDGF, CD80, CAVIN1, KDR,
DNAH2, ARHGEF5, NPFFR1, LILRB5, ACRV1, PID1, FOSL1, ALCAM, EIF4G3, RNF10, BTG4, SNPH, TRADD, SLC35A1, CTC1, PDLIM1, ZBTB17, MYRIP, ADAM17, DCTN1, CASP9, BCL3, KIFAP3, PTHLH, STS,
GPR153, KRT83, LOXL2, SLC67A1, TRPV4, SQOR, STX18, ADAM12, HSD3B2, ARID3B, PSG2, SNAP29, REM1, PSD3, SRGN, SHANK2, OR2C1, KDM4A, CRYZL1, MCFD2, SLC12A6, ELP3, FZD8, CDH12, KDM5A,
EHD2, PSORS1C1, LOXL1, PRSS3, RTN4, GDF5, PRSS22, VSIG10, SLC7A10, RETN, TMEM87A, DNAJC28, MBTD1, CTF1, RPN2, GRIN2A, SCCPDH, MYLK, DHRS7, ITGA6, TMEM94, SOX9, GPR50, CD2BP2, GAS6,
MUC5AC, SCAND1, CCS, KCNK12, NFKBIB, SUCO, SEPTIN4, CDK2AP2, TMEM214, PNPLA2, HAGH, H1-0, PRRC2C, IST1, PRMT8, AMBN, PHKG2, FOLH1, ABCA1, INPP5K, ACKR3, GOLGA1, CBX4, TJP1, UGGT2,
GLG1, SSTR3, LRRFIP1, ARHGAP32, TRPA1, VPS37B, FKRP, GPR107, AGO4, TOMM34, USP47, OR1A1, MAPK8IP2, SEMA4A, TFE3, CIRSR, TGFB2, TRHDE, SRP19, MYL6, LGALS8, CDR2L, RING1, TNP1, GNAT2,
LINC02854, NRCAM, NBAS, CDK5RAP3, CPLANE2, EFEMP2, FKBP1B, LRRN2, SPINT1, MARS1, SLC30A4, FKBP14, PTX3, MMP10, RAPGEF2, VPS13B, ZNF423, SLC20A2, TGFB1I1, DIXDC1, ZNF235, CKAP4, H2BC15, LGALS1, CHST15,
RPS6KA6, PHF7, RFNG, KIAA0319L, LAPTM4A, PLEKHG6, PARK7, VEZT, TM9SF2, SMIM10L1, ZBTB22, KDM4C, SPECC1L, IL33R, MYO16, LOC102724560, VSTM4, TMEM131, KCMF1, OVOL1, R3HDM4, CNMD, AOC1, ZFP36, ABCA12

Decreased expression (1000):
PCNA, CCNA2, DCK, CDC20, KIF14, POLE2, PSRC1, KIF20A, CCNB2, STMN1, CDK4, FABP5, CD320, C1QBP, MSMO1, CDK1, PLK1, MCM3, UQCR10, ASPM, DLGAP5, KIF11, BIRC5, AURKA, GINS2,
MAD2L1, BZW2, TOP2A, CENPA, SUV39H1, MYC, TIMM9, ASF1B, HMGCS1, CDCA3, TRIP13, UBR7, LBR, KIF4A, KIF18B, HADH, NUSAP1, PBK, AURKB, NCAPH, HDAC2, RFC2, MRPL12, PSMG1, TTK,
ALDOC, CDC45, MYBL2, SNRPA, INSIG1, RPA3, TMEM109, MCM6, TACC3, PAFAH1B3, UBE2C, HMMR, SPC25, CCNB1, NUP85, RACGAP1, CDKN3, TSPAN6, TLCD3A, HJURP, CCNF, ERCC6L, GTF2A2, NEK2, HSPB1,
S100A4, OIP5, DEPDC1, SH3D19, FBXO5, PIMREG, FDFT1, AKT1, KIF15, VRK1, TPX2, MCM7, CYCS, KIF23, RPIA, RFC3, NIPSNAP1, TSEN2, HMGB2, DTL, PARP1, SLC37A4, PRPF4, MCM5, CRYZ,
CDC25B, NEIL3, MCM10, RUVBL1, LAGE3, SDHB, PARPBP, NCAPG2, SRSF2, KIF18A, LSM2, DBF4, NCAPD2, GINS1, FOXM1, BAG3, LMNB1, ITGB3BP, SESN1, EXO1, DTYMK, UXT, BRIX1, NUP93, CKAP2,
AMDHD2, CPNE3, MKI67, CRTAP, TRAP1, ZWINT, FEN1, ELOVL6, IARS2, ADI1, TUBA1B, CBX3, FASTKD3, B4GAT1, TROAP, DHFR, UNG, COQ3, CDCA8, NHP2, BACE2, MAPKAPK3, NME4, CENPN, HSPE1,
RAD51AP1, CENPM, UCHL5, ABCE1, CDC7, PRC1, SNRPE, CENPU, SDHAF3, TRMT5, SHCBP1, ORC6, GTSE1, GEMIN4, CKS2, CDCA4, HOXA5, NAT10, SOAT2, AXIN1, CEP55, GTPBP8, EIF4E, POLR2H, POLR3K,
GEMIN2, YEATS4, LSM5, CHEK1, HMG20B, RRM1, HNRNPF, MRPS2, CISD1, CHEK2, SPDL1, XPO1, GYS1, LSM3, SRSF7, BRCA1, SRSF3, FANCI, NDUFS3, CDT1, TMPO, SLC25A10, PCCB, PAICS, NSDHL,
PDSS1, POLA2, SIGMAR1, ITGAE, RBL1, HACD3, HNRNPA2B1, COASY, TARBP1, RMI1, CDC25C, MCM4, DUT, PCBD1, NCAPG, TOMM6, SNRPD2, DERA, POLA1, NOP16, PCLAF, RALGDS, GNPDA1, TSFM, COX16,
PGAM4, OXCT1, SNRPF, CHAF1A, BARD1, GRSF1, TDP1, MRPL3, DNTTIP2, MCRS1, PYGL, SNRNP25, ELAVL1, ANP32E, CENPF, PLK4, FAM216A, PTTG1, DEK, KDM3A, OSGEPL1, MELK, NLRP2B, PTGES3, ACOD1,
THAP11, LRIG1, RBMX, SMC4, SF3B3, NUP43, TFB2M, TRIP6, DNMT1, G3BP1, DEAF1, PFAS, CENPE, PAXIP1, TRIM28, ATAD2, RRM2, MIS18A, POLR2L, SPAG5, NT5DC2, MTHFD1, TMX1, POLR1A, IDI1,
BORA, BDH1, RUVBL2, ZDHHC6, YKT6, DPH2, MRPS30, SINHCAF, NDC80, PUF60, CDK2, MCMBP, RNPS1, SPPL2A, CHAF1B, MRPL16, NPM3, GINS3, PA2G4, MED28, MPHOSPH9, CDC6, POLE3, HEATR3, BOLA1,
SLC27A5, NUP54, BCS1L, ATP5ME, NCAPD3, RLIG1, NDUFB6, ZWILCH, NPR2, NDC1, PUS1, FKBP5, NOLC1, LSM4, KIF20B, ATP5F1D, PEX3, BID, PRMT3, TMEM177, HMGN2, FIRRM, TTI1, MDC1, SUMO4,
EIF3K, NUP160, SHMT1, ENTR1, MRPS7, PPA2, NUP133, TUBA1C, CCDC86, ALG6, SNRPG, SLC35F2, FBL, RBM14-RBM4, IFRD2, ACYP1, MRPL17, ZNF207, SNU13, SNRPA1, KIF22, CA9, MDH1, RAN, GPD1L,
DEXI, COQ2, TMEM38B, EMC8, AUNIP, HMGB1, HSPA8, MRPS34, PRKDC, SKA1, CUTC, HEATR1, CS, WDHD1, CCNG1, DSCC1, ZBTB24, EBNA1BP2, TUBGCP4, USP1, DSN1, USP39, ECT2, ANKRD17, WDR12,
SLC5A6, WDR43, NOL8, H2AX, FUS, TUBG1, NDUFA7, TIPIN, NUP205, NUP210, SIVA1, DHCR7, PMPCA, DDX39A, SUB1, WEE1, LAPTM4B, TOMM22, RFX7, FCER1A, ARHGAP11A, OXA1L, PSIP1, TK1, TUBA1A,
DHRS11, MCM9, SKP1, HAT1, IPO7, CAPRIN1, PRUNE1, ZMYM1, TCP1, POLD2, DCTPP1, RPL29, GCSH, GMNN, PPIH, CHRNA5, HNRNPA3, CENPI, ZFP30, ATP5MC1, DNAAF2, SEMA4D, BTBD1, PHB2, SLIRP,
POLK, URB2, COX6B1, SNRPB, RFC5, RFC4, TEX10, ENOPH1, DNA2, TFAM, DNM1L, DHX29, RPP30, ABCC4, GEMIN6, TCERG1, GRPEL1, TRA2B, RAB33B, GLRX5, CENPX, DAZAP1, SMARCD2, POLG2, HAUS7,
RNF167, TCOF1, METTL8, CCT5, FBXO17, CD58, TMEM267, DONSON, CYP51A1, SNX5, FJX1, ERH, MEMO1, MYCBP, TSPAN3, CASP8AP2, PRMT1, U2SURP, NUCKS1, HMGCR, COG2, WDR3, ECHDC1, GCFC2, RPL36A,
E2F8, DHX15, NSMCE4A, NIPSNAP2, POLR2F, ZFYVE21, NASP, HNRNPDL, NUP37, YARS2, LSM7, C2CD5, ZNF146, ADH5, TSPYL1, MRPS27, NIP7, SLC25A11, LYSET, NELFCD, SLC1A3, ADISSP, DCLRE1B, PSMG2, ZNF274,
TMEM106C, TIA1, PFKM, SUCLG2, PALB2, PYDC1, NDUFA3, STIL, NUP155, MRPL19, IMPDH2, SETMAR, DAG1, NUP62, TMEM11, TFDP1, SLBP, POLR2K, CDK7, H2AZ1, CCT6A, PUM2, GAMT, QRSL1, HNRNPR,
NELFB, ATP5PF, NOC3L, GLO1, DARS2, WDR83OS, MSH2, APPL1, SNX10, HNRNPD, UQCRC2, POLR1G, AAAS, VBP1, FXN, PLP1, KANSL1, TP53RK, PLS1, ARL6IP1, UQCRFS1, HSD17B7, NNT, COX7B, MOCS2,
CCT7, MRPL39, MRPL42, EXOSC9, PNPO, KIFC1, AKR7A2, MED21, CPVL, STOML2, NETO2, PTCD3, PGM1, PRELID3B, SUZ12, HMGB3, SLC25A40, DBR1, POLD1, TMEM97, THEM6, UBP1, TMEM33, RPS15A, PDHB,
POP5, TMSB10, CD81, GPSM2, CSTF3, SLC25A5, SMARCE1, MVD, MRPL23, WDR82, SYPL1, ATP5MC3, ZNF106, SCARB1, TBP, TIMELESS, XRCC5, HYAL2, RPS27, PRPS2, ESD, DNAJC9, HPRT1, PDCD2, MLST8,
FAM174C, CLUH, IPO9, GET3, PUS7, GGCT, WDR18, RYR1, ADAMTS3, FARSA, TCTN1, TEFM, DNPH1, OXSM, SELENOW, TUBB4B, LSM6, SERBP1, ABT1, TYMS, INTS12, TMEM14A, MPV17, TFB1M, PPP1CB,
NOAZFP, TUBB, EXOSC8, PTMA, SHPK, CNBP, APEH, PRPF8, COA1, NME1, POLR2I, GTF3C4, KIAA0586, RRS1, SMIM8, UBE2D1, CETN3, SLC25A46, MRS2, DNAAF5, PSMA2, DFFB, AP5M1, TIMM23, ZNF813,
SCD, LDHD, TSPAN4, NEMP1, SNUPN, TAF9B, TSEN34, GALNT14, ASB9, NDUFA8, WDR77, TIMM13, UBA2, NAA15, OAT, SKIC8, SNRPD3, ZNF83, TP53, GTF2H5, FKTN, NOL11, PPP1R8, BRD3, PRPF31,
AGPAT5, NDUFB3, PAQR4, RPL36, HSPA14, EAPP, GPHN, KDM1A, TMEM187, CACYBP, ASF1A, RBBP4, GART, PSME1, GLOD4, PHTF2, SRSF1, TATDN2, EGLN1, RYK, XRCC6, MTERF3, NUP107, NXT1, MGA,
GAR1, MLF1, HSD17B12, ELP4, UBAP2L, MBNL1, SNRNP40, ANAPC1, SLC29A2, RABL6, APRT, HSDL2, EIF4A3, DHX9, TIMM8A, CCT4, KANSL2, IFITM3, EVL, PCMT1, GPS1, UBE2S, TSNAX, CINP, GALP,
RNASEH2A, ACACA, CBX5, PAGR1, CAAP1, CDC40, NPC2, TWNK, ASCC3, PARP2, RAD23B, GALNT11, ERG28, PRCC, ACTL6A, POLR2B, IGFLR1, DDX28, ACSL3, VANGL1, LDHA, THOC7, NFYB, CKLF-CMTM1, AKAP10,
NIT2, FMR1, RNF138, TRIM9, ACLY, GDE1, SQLE, CSTF1, NUDT1, HSD17B11, POLE, IPO4, RPS3A, ELP5, UBE2N, MRPS35, FASN, SYNE2, HSF2, CDC42EP4, FRAT2, FCF1, HSPA4L, UBXN8, HELLS,
ANAPC15, PNPLA3, ATP5PO, NIF3L1, TOMM20, CKAP5, BMPR1A, EEF1A1, QDPR, DUS1L, GALNT12, RPL12, QTRT2, NOP56, HNRNPK, ANP32A, RPL23A, PDCD6, PTPN13, PALS1, SS18L2, ZNF510, ALDH7A1, MGP, RPL14,
ZNF443, MLC1, HMGN4, MAK16, BCLAF1, AK4, MTCH2, FGFBP1, NCBP2, CGREF1, BLM, SHQ1, CAMK2G, MMS19, MRM3, ECD, TCEA2, MCUB, PYCR3, MTRR, RSBN1, TRIM32, SORD, CETN2, MAT2B,
BCKDK, UMPS, SRMS, VDAC3, RITA1, PDK4, RPL27, HNRNPAB, USP19, PARG, MRPL46, GCA, EIF3M, SCML2, GOLPH3, CCNC, SUMO2, DSG2, SEPTIN7, ATL2, LRRC40, CCT3, RPP40, FLOT2, ZNF43,
AHSA1, LIPT1, RPS2, TBC1D10C, DCXR, QPRT, NKRF, SCML1, HDHD5, CSE1L, ARHGAP19, CLPP, EMID1, RPL21, PPP2R1A, RPL9, MGST2, TTC33, TMEM186, RCC1L, CLN6, FN3KRP, PON2, EZH2, IPO8,
S100A2, LAS1L, COMMD1, CAND1, STX10, SMARCA4, KNTC1, MRTO4, CHERP, SRP9, AFG3L2, SSBP1, EFEMP1, CBFB, CAPN15, UBB, BUB1, MAZ, SYNCRIP, PPIA, FRG1, CERS1, SUPT16H, INCENP, GTPBP3,
BAHCC1, MORC3, SLC2A4RG, RPS10, FOXRED2, SLC25A12, PSME3, ERI2, POU3F2, ECHS1, SLC19A1, RPL23, HAUS5, UBE2M, SGPP1, LRBA, ARID4B, PTBP1, CENPS-CORT, LOC128966622, LOC124905557, PSMD8, ANP32B, HSPD1, SAP30,
UBAC1, FKBP3, TYRP1, RPL17-C18orf32, TCTN3, PHB1, MARCHF7, TUFM, RPS18, RPL41, CCDC51, BLMH, BICD2, ARMC1, SUMF2, CEP76, PMS1, TIPRL, CYREN, PSMB3, FANCG, RPRD1A, NUDT21, NDUFC1, TTLL12,
TM2D3, GATB, SRRM1, NCKIPSD, RPL27A, XPO6, SREBF2, SF3A3, SPG21, SETD6, EXOC5, CMC2, STK25, AKAP7, TMEM231, SUOX, ARHGDIB, FCER2, RPL39L, RPL32, MTREX, NPLOC4, CEP83, RPS26, EML4,
MRFAP1L1, FANCA, COX5B, ZNF143, RNPEP, DCLRE1A, NELFA, SMYD5, SELL, CDC23, STK26, NPY, RPS15, DNAJC5, NLE1, RBM23, ATP5MF, RPRD2, ANAPC5, YTHDF2, SPTLC1, APEX1, EED, HOXC6, ARF5

Gene set: CRCGN016_MCF10A.WT.HP_24H:H08
3,3',5,5'-tetrabromobisphenol a 33.66 um perturbation at 24 h in MCF10A.WT.HP (Carcinogenome)
